Organism: Homo sapiens
Source: Enrichr library Disease Perturbations from GEO
Set type: genes differentially expressed in disease samples or models against controls
Resource: http://www.ncbi.nlm.nih.gov/geo/

Up-regulated or higher (321):
MEIS3P1, CTNNBIP1, ACTA2, DNAJA1, RBM10, SLC25A5, LAPTM4A, FUNDC1, LTBP1, HSPA1B, NCOA4, LOC389831, CDIPT, LUM, JADE3, PSMD10, PLP1, PGRMC1, DTX4, CCNG1, ZIC3, MRPL14, ATP5F1C, IGF2, PRSS23,
RPSA, GPM6B, EIF2S3, EIF3I, NBPF11, MMD, CAMLG, KLHL15, SMS, OAT, PCDH18, RPL7A, OST4, GPX4, SSR4, PPP1CC, LOC100508591, PSMA6, SUCLG1, UQCRFS1, SMIM10L2B, WWC3, SPARC, TMSB4X, NME1-NME2,
GNG5, PJA1, H3P6, S100A10, COX7A2L, ATRAID, ATP5F1B, PPIL3, PAPSS1, TCEAL4, KRT19, NAP1L3, ACTC1, FN1, CD63, HSPD1, RAP2C, GPC3, ANKMY2, RPL10, UBC, AIFM1, DDX47, TALDO1, NHERF1,
HDAC1, PUDP, SALL2, PSAP, IGFBP3, SNRPD3, RPS4X, MAGED2, TNNT1, HMGN3, SELENOK, ZNF423, HINT1, FAM162A, RPS28, RBBP7, PDHA1, MCTS1, SLC39A10, COX4I1, MAGT1, HSPA1A, BEX2, BEX1, PSMD14,
MORC4, ARHGEF6, LAMC1, IRF2BPL, PSMA1, PAMR1, RTRAF, ALDH9A1, APOO, EIF3H, HSD17B10, MORF4L2, MEST, RPL39, FZD2, RBMX, GNAS, RPL32, DCN, LOC100505937, SMARCA1, RAB5IF, SLIRP, BST2, FHL1,
MMGT1, PSMB4, UBB, FAR2P2, RPL3, SLC25A14, MANF, DDX3X, CDCA7L, LMO2, DAD1, PGAM1, MRPS6, SYAP1, TMEM47, CD81, TBCA, HSPE1, BCAP31, AMIGO2, TRMT112, GLA, HSPA5, NDUFA1, RPN2,
RPL36A, LRRC47, PFN2, ST13, CSRP2, HOXC6, ANXA5, HPRT1, TSPAN6, CRYZ, RACK1, EIF2S2, ESD, CRABP2, COL6A3, MAGED1, IGDCC4, AP1S2, CFAP20, ANKRD46, PEBP1, PDK3, SMC1A, PSMB5, TGFBI,
MLLT11, LAMA5, COL4A5, EIF3CL, SAT1, BOD1, ERH, KLHDC8B, YWHAE, PODXL, PRDX4, UBE2A, SLC9A6, NOMO2, BEX4, NPTN, TUSC1, HMGN2, BAMBI, USP9X, SOD1, STAG2, OLA1, TYW3, TCEAL9,
MAGED4B, ATP5MJ, PSMC1, SEC61B, EOLA2, FGF13, QARS, TCEAL8, ACTB, CCT3, BEX3, SEC13, SARAF, AFP, NDUFS5, RPL34, OXCT1, PGK1, ARMCX6, CUL4B, MT-ND3, LOC100131564, STK26, PSMB1, ZBTB33,
FZD5, EIF3E, LGALS1, PFKM, NACA, HAND1, IAH1, KRT18, RPL29, LOC100506918, FTL, EIF1AX, MEIS2, SNX3, LRP11, SDHA, CAP1, TGFBR3, NME1, PLS3, PSMG3, PHF6, SELENOW, RPL19, UBA1,
EDNRB, PRPS1, FRZB, MTCH1, GLYR1, TCEAL3, SLC2A3, BASP1, ODC1, ACTG1, DRG1, COL1A2, PRDX6, TMA7, ALDH2, ATP6AP2, CTSB, MTMR1, COL4A6, AHSA1, CNTNAP2, PSMG2, ARL4C, MRPS24, BTF3,
HTATSF1, NPC2, GPRASP2, KARS1, HEBP1, EEF1G, FAU, HMGN1, SIX3-AS1, GYG2, PPIA, PKDCC, PARK7, HS6ST2, LINC02381, SFRP1, GDI2, USP11, DYNLL1, APEX1, TXNIP, THAP9-AS1, IL17RD, RPS14P3, PDIA6,
LOC728613, SERPINH1, INPP5F, CTPS2, HSPA8, NID2, PRDX1, ATP1B1, FSTL1, VBP1, UPF3B, PPIB, ACOT9, TMEM97, NDUFB11, HMGB3, MID1, SEC11A, PSMD2, RRM2, COL3A1

Down-regulated or lower (279):
TATDN1, EGR1, SCHIP1, DPM1, MT-ATP6, HNRNPA1P10, PPP1CB, MAGEH1, ZFAS1, AMOTL2, NAA50, NGRN, SERBP1, FABP5, DCAF6, RPS19, SUCO, ABRACL, RPS18, PRAG1, EEF1B2, CNBP, ALDH7A1, HLA-C, EEF1D,
NDUFA12, PABPC3, RND3, FAT1, MT-ND2, RPS25, TPM1, TSC22D1, YWHAG, RPL4, FLRT3, ATP5MK, SRP14, PSAT1, MT-CO1, COL11A1, UBA52, PSMD5, UBA2, SHISA2, RPS29, ADH5, PEG3, NAE1, YWHAZ,
SPOCK1, TOMM20, GCSHP5, DHX15, DERA, RPLP0, HNRNPD, BCLAF1, CCN1, GLO1, CYFIP1, RNF11, TMEFF2, RPS2, SOX11, SRP9, TMEFF1, PRDX2, CCT2, MRPL3, RPL37A, HNRNPM, SRSF11, LDHA, PABPC1,
PRTG, NLRP2, ATP5PB, BNIP3L, ALDH1A1, TUBB3, FTH1P5, SLC38A1, SCG5, FBL, NDN, EFNB2, H1-0, MIF, HSD17B2, NRIP1, RPS16, RPL13A, EPCAM, ANXA2, PFDN4, RPS12, RAN, YWHAQ, RPL21,
ATP5PO, SNHG17, TMSB10, MALAT1, SMNDC1, HNRNPK, RPL9, RPS6, KYAT3, CYP26A1, KHDRBS1, RAD21, RPL8, ENOPH1, RSL24D1, LOC728825, SDCBP, TSPAN13, SFRP2, ITM2B, DDX21, PSMC6, RPL10A, TAF1D, NSA2,
SNRPG, RPL30, FNBP1L, RBMS1, HSD17B7, CCN2, RPS21, PMEL, MT-ND4, LBR, SNHG16, EIF3L, EEF2, SRSF2, CTNNA2, CRIM1, CHCHD2, HNRNPA1, NELL2, LIN28A, EXOSC8, YME1L1, PRPF19, U2AF1, RELN,
RPL27, RABGGTB, LIN28B, HMGB2, AFG3L2, MRFAP1, PSMA4, DLK1, MT-ND6, TOP2B, HERPUD1, SNAPC1, RBM24, MAD2L1, HIF1A, RPL12, BZW1, RAI14, TCEA1, PPA1, HMGB1, TCEAL2, RPL5, RPS26, NOP58,
SLC38A2, RPS13, ANXA1, SNHG8, RPL7, DDX3Y, SCRN1, TUBA1A, GARS1, PEG3-AS1, ADM, ATP2B1, LDHB, TFRC, CA2, H19, PLK2, MAPK6, CCT6A, H4C12, YBX1, ALDH1A3, NUAK1, SET, RPS17,
KPNA2, VIM, SNCA, RPL37, H2AZ1, RPS27A, PNRC2, ASNS, RPS27, PDGFC, STC2, MATR3, CIRBP, RPS4Y1, RPS8, PAX6, HNRNPDL, OAZ1, CEBPZ, L1TD1, DDX5, HMGCR, PFKFB3, LRRN1, ATP5PF,
CRNDE, TMEM123, TFPI2, CKS2, CDH2, NDC80, NSMCE1, GNG10, HNRNPH1, RPLP0P6, DDIT4, UBE2E1, TUBB2B, GABRP, TRA2B, HNRNPA2B1, SSB, SLC7A5, H4C3, SNRPB, SEPTIN10, RPL6, IMPA1, MSMO1, NUCKS1,
EIF1AY, TOB1, SCAF8, GADD45A, PNMA1, ZNF217, HNRNPC, IARS1, NUDT11, ARL6IP1, EEF1A1P9, ITGAV, CSDE1, RPL22L1, DEK, TXN, MT-CO2, TUBA1C, RPS3, GJA1, RPL36AL, HAT1, RPLP1, GAS1, IVNS1ABP,
ZNF146, CALM2, LOC100506948, CDKN1B

Gene set: myotonic dystrophy type 1 DOID-11722 human GSE7178 sample 1051
Study: GSE7178
